Set: CPC019 MCF7 6H-BRD-K20000640-10.0
Species: Homo sapiens
Database: Enrichr library LINCS L1000 Chem Pert
Set type: genes differentially expressed after treatment with a drug or compound
Resource: https://clue.io/

Up-regulated or higher (97):
BABAM2 EPS8 MSX1 ALOX5AP ALPG HDGFL3 GAR1 WDR83OS ATP11B ANGPT2 GYS1 ITCH IL6ST EHMT1 RPS6KB1 PLPBP KCNJ12 CPNE3 CAPRIN1 PLS1 GPRASP3 TBXA2R CDK1 ADCYAP1 NR0B2
CLU AURKA AGO2 AP1S1 IMPG1 HUNK AKR1D1 PRKCI IDS APOC1 PGAM1 ADAR IGFBP1 PRUNE1 OSBPL7 AKAP13 IGHM PSG1 CCDC144A CTNNAL1 ANK2 GYG2 ARHGEF6 POU3F2 TMEM258
FAM50A PIGH TDRD3 VAMP1 SLC27A3 ATF2 FLJ42627 NR0B1 CARMIL1 FUBP1 LOC100508797 PTPRC ERG CDC5L CFH GLRX PMAIP1 ARID4B PYGL HUS1 APEH TCF12 FZD2 DPF2 MAPRE3
ITGA2B YIPF1 DPM2 GCAT ZXDC MIA2 PIP4K2B CHAC1 IGF1R CCL5 IPO9 CALY ADH5 INO80B GAPDH EHD1 ATP6V0A1 TSKU ISYNA1 DNAH3 ITGA4 BCL10

Down-regulated or lower (32):
- RREB1 (ras responsive element binding protein 1)
- XPO7 (exportin 7)
- LPGAT1 (lysophosphatidylglycerol acyltransferase 1)
- FOXD3 (forkhead box D3)
- CCT8L2 (chaperonin containing TCP1 subunit 8 like 2)
- REEP4 (receptor accessory protein 4)
- ATP2B2 (ATPase plasma membrane Ca2+ transporting 2)
- HNRNPH2 (heterogeneous nuclear ribonucleoprotein H2)
- CCZ1 (CCZ1 vacuolar protein trafficking and biogenesis associated)
- ATRX (ATRX chromatin remodeler)
- RPA1 (replication protein A1)
- DNAJC1 (DnaJ heat shock protein family (Hsp40) member C1)
- CADM4 (cell adhesion molecule 4)
- ARHGAP25 (Rho GTPase activating protein 25)
- FN1 (fibronectin 1)
- NIT1 (nitrilase 1)
- NQO2 (N-ribosyldihydronicotinamide:quinone dehydrogenase 2)
- B3GALT2 (beta-1,3-galactosyltransferase 2)
- LDAH (lipid droplet associated hydrolase)
- C6orf62 (chromosome 6 open reading frame 62)
- ARHGEF10 (Rho guanine nucleotide exchange factor 10)
- ABCF1 (ATP binding cassette subfamily F member 1)
- HLA-DMA (major histocompatibility complex, class II, DM alpha)
- SPEN (spen family transcriptional repressor)
- FKBP4 (FKBP prolyl isomerase 4)
- NPEPL1 (aminopeptidase like 1)
- ELSPBP1 (epididymal sperm binding protein 1)
- RRP1B (ribosomal RNA processing 1B)
- AP1M2 (adaptor related protein complex 1 subunit mu 2)
- SOX11 (SRY-box transcription factor 11)
- SPDL1 (spindle apparatus coiled-coil protein 1)
- CD7 (CD7 molecule)
